# Cobalt (II) Chloride-10 mg/kg in Saline-Rat-Kidney-14d

Organism: Rattus norvegicus
Source: Enrichr library DrugMatrix
Set type: genes differentially expressed in rat or human cells and tissues after a compound
Resource: https://ntp.niehs.nih.gov/drugmatrix/

Up-regulated or higher (262):
Acox1, Acy1, Agrn, Ahcy, Akap17a, Akr1a1, Akr1b1, Akr7a3, Alad, Anapc5, Ankrd10, Ankrd13c, Ankrd37, Anp32a, Ap2m1, Arhgap18, Arid2, Arl2bp, Arl8b, Atp1b1, Atp5f1a, Atp5mc2, Atp5mc3, Atp5po, Atp6ap2,
Atp6v0b, Atp6v0e2, Atp6v1c1, Babam2, Bckdhb, Bex3, Bkgd, Bri3, C1qbp, Calb1, Cbs, Cdc42, Cdc50a, Cdhr5, Cdo1, Ciapin1, Cisd3, Clk4, Cltc, Cltrn, Cnot10, Cnppd1, Cops4, Copz1, Coq7,
Cpne8, Cr1l, Csde1, Ctbp1, Cuta, Cyb5a, Cyp2e1, Dao, Ddc, Depp1, Dnpep, Dpp4, Ece1, Eci3, Emc10, Enpep, Ephx1, Erlin1, Esam, Esd, Fam120a, Fat1, Fbxw5, Fh, Fhl1,
Flna, Fmc1, Fmo1, Fn3k, Fth1, Fxyd2, G6pc1, Gatad2b, Gchfr, Gclm, Ggh, Gipc2, Gpm6a, Grn, Gsta3, Gstp1, Gstt3, Hadh, Hao2, Hif1a, Hmox1, Hsbp1, Hspa4, Hspa5, Hspa8,
Igfbp5, Ikbkb, Inmt, Irak1, Itm2c, Itpa, Ivns1abp, Jade1, Klc4, Klk1b3, Kmt5c, Lamtor1, Larp4b, Ldha, Lmbrd1, LOC100125365, Lsm5, Ltbp4, Lypla2, Mapt, Mat2b, Mcee, Mcrip2, Mdh2, Me1,
Mesd, Mgat4b, Mgp, Mgst1, Micos10, Mif, Mogs, Mpp1, Mrps30, Msrb1, Mtarc2, Nat8f3, Ndel1, Ndufa3, Ndufa5, Ndufb5, Ndufb8, Ndufs7, Nedd4, Nedd8, Nhej1, Nipsnap1, Nit2, Nme2, Nme3,
Nupr1, Odc1, Osbp, Osbpl9, Osgin1, Ostf1, Pacc1, Pacsin2, Park7, Pbld1, Pgap2, Pgcka1, Phb2, Plpbp, Ppp1r1a, Ppp2ca, Prdx1, Prelid1, Prodh2, Psmb3, Psmc1, Psme1, Ptcd3, Ptpn21, Pts,
Pttg1ip, Rab11a, Rarres2, Rbbp6, Rbbp7, Rbis, Rbm8a, Rere, RGD1561181, RGD1564906, Rhoa, Rmi1, Rnf128, Rpl10, Rpl23, Rpl29, Rpl32, Rpl39, Rps10, Rps11, Rps15, Rps20, Rps3a, Rraga, Rtel1,
S100a16, Sae1, Samm50, Sdcbp, Sdhb, Sdhd, Selenbp1, Serp1, Shb, Slc12a2, Slc22a12, Slco4a1, Snrpel1, Snx3, Sod1, Sostdc1, Sparc, Sparcl1, Spp2, Sptbn1, Src, Stag1, Stau1, Stk38, Stradb,
Stt3b, Stx7, Sub1, Tagln2, Tceal9, Thnsl2, Timm13, Tmed7, Tmed9, Tmem134, Tmem150a, Tmpo, Tmt1a, Tnpo1, Tns1, Tomm22, Trappc2, Tsen34, Tspan12, Ttyh3, Tubb4b, Uba2, Ubl3, Upb1, Uqcrc2,
Uqcrh, Urod, Use1, Usp2, Vdac2, Wdr13, Xpo7, Yipf5, Zfand6, Zfp36l1, Zfp36l2, Zfyve21

Down-regulated or lower (338):
Aadat, Abcb10, Abhd14b, Acaa2, Acadl, Acads, Acsl1, Acss2, Acvr1, Adam10, Adgre5, Adh1c, Adi1, Adora3, Adss2, Adtrp, Agxt2, Ak4, Ammecr1l, Anp32e, Anpep, Anxa1, Apcs, Apoe, Apoo,
Arf4, Arf5, Arl1, Arl15, Armc1, Atp5mc1, Atp6v1a, Baat, Bach1, Banf1, Bcap31, Bdh2, Bmal1, Bpnt1, Bsg, Btf3, C17h6orf62-ps1, C1h19orf12, C1qa, C1qc, Calml4, Canx, Ccni, Cd53, Cd63,
Cd74, Cdh1, Cfap20, Cfl1, Chd1l, Clcn1, Clk2, Clpx, Cndp1, Coa5, Copb2, Cope, Cops9, Coq10a, Cotl1, Cox5a, Cpd, Crocc, Crym, Cth, Cxcl12, Cxxc5, Cyb561, Cycs, Cyp2c11,
Daam1, Dcun1d5, Ddit4l, Ddx6, Defb1, Degs1, Dek, Dio1, Dlat, Dmgdh, Dpp7, Dusp3, Dusp7, Echdc2, Egf, Egln1, Ehhadh, Eif2b4, Emc3, Entpd4, Epcam, Ephx2, Eps8l2, Ermp1, Espn,
Ethe1, Faap24, Fahd2a, Fam20c, Fbp1, Fbxw11, Fcgr3a, Fmo3, Folr1, Furin, G3bp2, Gadd45a, Gamt, Gatm, Gc, Gclc, Ghdc, Git2, Glb1, Glod5, Glul, Gnb1, Gnmt, Golga7, Gpx3,
Gsta2, Gucy1b2, Hacl1, Hadhb, Hand1, Hexa, Hmga2, Hmgn1, Hnrnpa1, Hnrnpk, Hoga1, Hrg, Hrk, Hsd17b10, Hspe1, Iah1, Ibsp, Ikzf5, Il6st, Immt, Inhbe, Inpp5b, Insig2, Irak2, Itpr3,
Kank1, Kat14, Kcna2, Kcnt1, Kgd4, Khk, Kifc1, Pnp, Kmt5a, Krt15, Krt7, Kti12, Lage3, Lamp1, Laptm4b, Ldhd, Litaf, LOC103690178, LOC690109, Lrp2, Lrpap1, Ltn1, Lyz2, Macrod1, Maf,
Mag, Map3k12, Mapk14, Marchf6, Mbtps1, Mgat1, Mgll, Mllt10, Mrfap1, Mrpl10, Mrpl15, Mrpl18, Mrps33, Mrps35, Mrps5, Myo5b, Napa, Ncln, Ndrg1, Ndufb11, Nedd4l, Nfe2l2, Nop53, Npm1, Nptxr,
Nr1h4, Nt5e, Nubp1, Orai1, P4hb, Pabir1, Papss1, Parp16, Pccb, Pck1, Pdcd7, Pdk2, Pdk3, Pecr, Perp, Pex5, Pgk1, Pigr, Pip4p2, Pkig, Pklr, Plac8, Plau, Plbd2, Plekha1,
Pllp, Pmpca, Pold4, Popdc2, Ppfia4, Ppm1b, Ppp2cb, Ppp4r3a, Ppp6c, Prlr, Prr14, Psat1, Psmd3, Psmd4, Psph, Ptgds, Pth2r, Pxmp4, Pyroxd2, Rab11b, Rab11fip3, Rab17, Rab24, Rab29, Raly,
Ranbp1, Rbpms2, Rcbtb2, Rdh16, Rida, Rnh1, Rnpep, Rnps1, Rpl12, Rpl6, Rps19, RT1-Da, Sars1, Sc5d, Scamp4, Scnm1, Selenop, Sephs2, Serpini2, Sert1, Slc16a1, Slc19a1, Slc22a1, Slc22a2, Slc25a10,
Slc25a25, Slc25a30, Slc25a4, Slc27a2, Slc37a4, Slc39a8, Slc3a1, Slc45a3, Slc6a18, Slc6a8, Slc7a12, Slc7a9, Slco1a1, Slpi, Smad5, Smagp, Snx5, Spp1, Srsf11, Srsf5, Stmn1, Sult1c2a, Sumo3, Swi5, Tacr1,
Taldo1, Tff3, Tfrc, Tmem126a, Tmem176a, Tmem252, Tmem256, Tmem50b, Tmem9b, Tmlhe, Tnfrsf11b, Tnfsf12, Tpcn1, Tprg1l, Tpst2, Tsc22d1, Tspan8, Tst, Tubb5, Txn1, Txnip, Tyro3, Tyrobp, Ube2b, Ube2z,
Umod, Urgcp, Usp14, Vapb, Vdac3, Vdr, Vmp1, Vps51, Wbp1l, Wbp2, Zcchc7, Zfx, Znrf1
